# ABAT

Organism: Homo sapiens
Source: Harmonizome dataset LINCS L1000 CMAP CRISPR Knockout Consensus Signatures
Set type: gene perturbation
Association: gene-gene associations by differential expression of gene A following perturbation of gene B
Measurement: gene expression by L1000 assay

4-aminobutyrate aminotransferase. 4-aminobutyrate aminotransferase (ABAT) is responsible for catabolism of gamma-aminobutyric acid (GABA), an important, mostly inhibitory neurotransmitter in the central nervous system, into succinic semialdehyde. The active enzyme is a homodimer of 50-kD subunits complexed to pyridoxal-5-phosphate. The protein sequence is over 95% similar to the pig protein. GABA is estimated to be present in nearly one-third of human synapses. ABAT in liver and brain is controlled by 2 codominant alleles with a frequency in a Caucasian population of 0.56 and 0.44. The ABAT deficiency phenotype includes psychomotor retardation, hypotonia, hyperreflexia, lethargy, refractory seizures, and EEG abnormalities. Multiple alternatively spliced transcript variants encoding the same protein isoform have been found for this gene. [provided by RefSeq, Jul 2008] (NCBI Entrez Gene Database, 18)

Increased expression (250):
FIS1 TIMM22 CCL5 SERPINI1 ASNS SRGN SLC6A8 RELB CHAC1 FOLR1 CXCL13 TFPI2 KIT AUTS2 RHOB FEZ1 MRPL40 ZNHIT1 PLA2G4A MICAL2 ARNT2 CAPG IL32 NFKB2 H2BC12
TNFSF10 HDDC2 SERPINB6 PON2 LGALS3 XIC LPAR1 ATP6V1F AVPI1 RBKS JUNB TPD52L1 KRT18 IFIT1 GRB7 BUD31 GRIA2 BASP1 POLR2I SLC2A1 ISG15 CST7 FOSL2 XCL1 ARL4A
TAGLN2 MT1F ODC1 GZMH AKR7A2 KLRB1 UROD CD9 SLC3A1 APOBEC3G LGALS1 VCAM1 PENK SMURF2 TRIB3 IL1B MXRA7 UFD1 FTH1 STYXL1 GJA1 JCHAIN UQCR11 BCL2L1 CDK2AP2
GNLY ZNF331 TPST2 NKG7 ENPP2 IL2RB NR4A3 GZMA POLR1D POLDIP2 PXDC1 ATP6V0E2 PHLDA2 CXCL10 CSRP3 POLR2J2 EMX2 ACP5 ETHE1 CIB1 TXLNA HOXC10 BIRC3 GUK1 RGS10
UCHL1 NKX3-1 SFN LTF BSG HPGD RNF19B MAGEA3 ZNF395 SLC48A1 CTSW PPDPF H2AC25 ITK CREM GALNT11 MAGEB2 BTF3P11 GPX1 UBB H1-2 PDGFC GSDME VAMP8 METRN
PDAP1 EVI2A WARS1 TUFT1 POLR2J ATP5MF SLC7A7 CYBRD1 NDUFA3 KRT17 ADRB2 NR4A2 STC2 ECI2 POMZP3 EXOSC4 TAF6 PRAME GMPR HCRT PARP12 SOCS2 TMEM134 TGM2 POP7
GTPBP1 RGS2 PPIE COL4A5 WDR45 TFDP2 MXI1 REL STAT4 SULT1C2 RASGRP1 SEMA4C SNAP25 MYBL1 ORC1 IDO1 ROGDI LARP6 TENT5C OAZ3 FKBP11 PTGS2 CNOT4 TNFAIP3 MOSPD1
FAM117A DYNLT1 CD86 IRF9 CHN1 PTGDS COX7A2L ALOX5AP GATAD1 RHOC ARF5 PEA15 PRF1 CCR7 SCGB1A1 ABCC4 ZIC1 FTL LYRM4 OGFOD3 TRAPPC2L IFI35 XPNPEP1 NDUFB7 G6PD
COPE ADRA2A USP18 IFT20 TRIP6 TNFRSF9 GPX4 PRSS8 SERF2 PLD3 CD83 PLEKHF1 ZBTB38 WBP2 CRYM LAGE3 ABCG1 MZT2A PDE4A TMEM106B GPR137B ADAMTS1 TBL2 PIN1 MARCHF8
TMEM14B SLC38A1 HMG20B UROS ZNF394 OAS2 TAX1BP3 IPO13 SH3GLB2 C1orf54 MRPS12 RPS5 ORC5 GSTP1 SDC4 DSE ATP5F1E CDK19 CCL4 AKR1C3 CA11 ANXA4 IFRD1 TUBB4A COCH

Decreased expression (250):
HS2ST1, HMGCS1, FABP4, C7, ASCL1, GAS1, CALCA, CD36, MAFB, PNN, NUDT9, SORBS1, CCN2, MGP, EMP1, LGR5, RPS4Y1, SRPX, SELENOP, LIPG, ITGA6, FABP7, THBS4, MCAM, ARID4A,
FCGBP, SPARCL1, CEACAM5, ID4, ZNF706, NR2F2, PTPRN2, RGS5, PDLIM3, PEG3, MTUS1, HNRNPM, TNC, CD93, NEAT1, SFRP1, SERPINB5, TFDP1, DLK1, SYBU, AEBP1, FABP5, PLN, LY6D, TFPI,
ASPH, MATN2, KLK8, SLIT2, DAAM1, IGFBP5, EMP2, KHDRBS3, KRT23, HNRNPA2B1, CILP, SRSF5, CHRDL1, EIF1AY, ADIPOQ, HNRNPAB, CALCB, KLK10, DHRS2, PKP2, AOC3, KLF6, DSG1, ACKR3, MEN1,
KLK7, NELL2, SERPINF1, HNRNPD, NPTX2, BMP4, CBFB, ARHGAP32, CPE, ZMIZ1, NID1, MYH11, LHFPL6, CCNA2, TMED5, RET, HEY2, GPX2, CASK, LRRFIP1, RBM39, PALMD, SYNM, ABCA8, S100A7,
ADH1B, DMD, RUFY3, TSPAN13, OLFM1, LYZ, CALML5, GPC3, NRCAM, TMT1A, TUBB6, KDM5D, SKIC2, CLINT1, CYP26B1, SF3B1, PLIN1, PPL, BARD1, INSR, ST3GAL6, TSPAN3, ICMT, SRSF1, AKR1B10,
IRS1, MGLL, GAS2, SERPINB3, SERPINB4, NDN, RXYLT1, CXADR, MPZL2, GPX3, HBB, PUF60, TSPYL5, LMNB1, U2AF1, CXCL1, COQ8A, ENPP1, SRSF6, COL14A1, HIPK1, PDLIM5, KANK1, MSL1, LCN2,
DPYSL3, TPPP3, LRP4, PTGER2, PKIA, HOMER2, CDH1, MYO1B, DDX21, LORICRIN, RAPSN, FKBP5, LRP8, RAB25, FBLN2, TARDBP, TACSTD2, HNRNPA3, ITSN1, SQLE, TSPAN7, VWF, MCM2, TBC1D4, REV3L,
FLRT2, TMEM70, TCERG1, DES, MXRA5, LGALS13, MBD2, LGR4, SLC43A3, CNR1, THBD, FGFBP1, BEX1, ATP1A1, PECR, RASA4, KRT1, BAHCC1, TMEM100, PRPH, ANOS1, COLEC11, NLGN4X, CLTB, GATA6,
PITX3, AZIN1, ETS2, SLURP1, COL6A3, PTBP1, KRT15, FHOD3, ZDHHC13, ZNF185, EGR1, CDV3, CELSR2, DHCR24, NOLC1, EIF4G1, CCT5, TCN1, WWP1, DHFR, HSPB8, PRMT2, RTN2, RTN3, CANX,
CLEC2B, DDR2, LMO2, ADGRL2, ITIH2, NSG1, NELL1, HNRNPA1, SEPTIN7, MDFIC, AOPEP, WEE1, SPRY2, TFF3, PNPLA3, YWHAZ, SPRY4, CNN3, NPIPA1, SLC39A8, ACTA1, HNRNPK, DNAJB6, IMPA2, ACTN1

Link: https://ncbi.nlm.nih.gov/gene/18
